# CRCGN011_HEPG2_24H:O05

Organism: Homo sapiens
Source: Harmonizome dataset Carcinogenome Chemical Perturbation Carcinogenicity Signatures
Set type: small molecule perturbation
Association: gene-small molecule perturbation associations by differential expression of gene following small molecule perturbation
Measurement: gene expression by L1000 assay

geldanamycin 1.25 um perturbation at 24 h in HEPG2 (Carcinogenome)

Increased expression (1000):
HSPA1A P4HA2 CDPF1 HSPB1 CDK7 UBE2L6 PPP1R13B TWF2 BIRC2 CEBPZ CYTH1 CTSL DUSP14 H2BC21 E2F2 MEST TEF BNIP3L ST8SIA2 MCHR1 TBC1D22B FOXB1 GLRA1 MAST2 ADRA1B
PKD2L2 DYRK3 ZNG1A MYEF2 POU6F2 CASS4 P4HTM FOXL1 NHERF2 FEZF2 ASB7 FGF8 ZBTB7C ZNF675 FOXO4 ETV3 ZNF589 NR3C1 ZBTB3 ZNF749 UCP1 MYO10 DHRS7 LOC122526780 ZNF549
FAM20B PAPOLB VGLL4 BRSK2 KIRREL1 DRD3 B3GALT5 RXFP3 EFNA2 FASTKD5 AKAP5 CABP2 HTR3B DSTYK ACOXL GEMIN8 DNM1L OPN1SW ADRB1 SMIM40 NTN1 FOXD3 ASIC2 NEUROG2 H4C7
P2RX2 RAB30 LOC124907782 CACNA2D1 BCL2L11 CLPX PLA2G2F PCDHGA11 ZNF362 TLX3 POU1F1 GJA5 OR1D4 GSC2 NEU2 LBX1 MLNR DNAJC28 HOXB8 SOX1 TAB1 VAV3 NEUROG3 CDKL1 GPR50
LMTK2 ZNF780B SIX3 KCNE1 ZNF254 H2BC14 GPR31 HCRTR1 CFHR5 CD22 CYSLTR1 TM9SF2 SOX14 GNAT1 KMT2D AANAT TEX28 EED CRYBA1 NOX3 HOXD12 KCNH6 H1-5 BCO1 GRIN2D
HOXA2 CNGB3 AP4E1 FZD1 PDE12 TXNIP PPARA POU4F3 ZIC4 FPR3 ZNF391 CACNB3 MAGEC3 KHDRBS2 B3GALT1 GPER1 PCDHGA1 PPP2R5A PHAF1 PCDHA2 HMGCR MTRF1L P4HA1 LINC02854 METTL16
LRIT1 WNT1 GPR173 ZNF132 ATXN3L SCRT1 IMPG1 INSL6 RFPL1 PTTG2 TAF13 OMP FOXC2 PITPNM3 IL26 DNAI2 CHD6 NUDCD3 GUCY2D PRMT8 SPRYD7 ZNF16 GABRG3 GPR39 OBP2B
LGALS12 KRTAP9-9 TEX13A NFATC4 ZNF214 PBOV1 MMAB DUSP21 PTPN14 NTRK1 MLLT1 PLP2 FSTL4 FAAP20 H2BC15 MED25 NPBWR2 GJD3 FBXO7 TAPT1 OBP2A ZNF407 OR2J3 CAPN1 DGKE
COQ8B FRMPD4 CNTNAP3B HMHB1 STMN3 IMPG2 BAG3 POU3F4 CDK3 PAQR5 CDKL5 NTN3 C5AR2 STS PRKG1 DMTF1 CCNK STYK1 CABP1 TP73 HHLA2 USH2A IRGC TBC1D15 MTMR7
MC3R RYR2 FOXD2 FSHR ORC4 JPH3 TIGD6 FBXO11 FAM135A LAP3 FAABTP SPICE1 EPB41 ZNF225 TNFRSF10D JPH2 TXLNG TSSK1B KIF24 GRIK4 FSCN2 ZNF250 CRX KAT6A THRB
PRDM8 PRLH IL2 TLL1 IL4 FOXN1 SEMA3D SRC MKRN1 GOLT1B CAMK4 CNKSR2 HSPA1B BMP3 PRKN KCNB2 MMP26 HCN4 DLGAP1 ZNF81 ALX4 LOC124900193 KCNH1 ZNF208 NR1H2
EMC10 SOX18 TBR1 NRDE2 NPVF ZFHX3 TEX15 ARMCX4 SPACA1 PURG GNG13 ZKSCAN4 CWH43 GIPR GABRA5 SPIN2A GP9 TRPC5 ELOA2 OR2F2 SACM1L ZNF585B TLR4 FOXO3 TREM1
TRPC3 XCR1 ADGB HABP2 HIC1 SLC2A4 KNL1 GRID2 LRRTM4 OTUD7B SEC14L4 MEF2B PLEKHH3 AKAP6 ADAMTS12 SLC17A4 ABL1 TACR3 MYH4 SARAF H3-4 DPF1 IL17F CFAP68 ZNF442
MKRN3 ZXDB CYTH3 GLRA3 ANP32D SH2D3C RFX3 VN1R1 RERE IL12B PDE7B PPP1R2C OR10H2 TULP1 PLCH1 TRIM49B P2RY10 IFNA1 OR3A1 FBXO24 ZNF480 CSDC2 SCN8A NRXN3 SSTR1
PDZD7 BEST2 OR3A2 SPO11 LCOR MAGIX PTK2 ZBTB33 ZNF460 CCDC144A PRDM9 PRDM13 GNGT1 GPR85 HOXD3 CFAP43 RCVRN ZKSCAN8 DGKB PRKCD RAD21L1 ZNF613 VENTX AFDN MFSD6
KITLG ZNF471 CHRNB4 LRAT HMGCS1 GRM7 EPB41L4A PCDHGA9 NR2E3 TBX4 OPN1MW3 DDI2 GBX2 PDE6C LMAN1L TLR3 IFNA8 GNRHR UBQLN2 OR11A1 CRTAP ZNF682 ZNF674 NEUROD4 GCM2
HOXD10 PDE6H TNP2 SRY USP53 TAS2R7 S1PR5 FOXE3 FN3K ATP2B3 LRRC3 PDE5A OR7C1 MTNR1A DLX4 OR2J2 TEX12 SHH GCNT4 BSN TAF7L GABRA3 OCM2 KCNK13 NECTIN1
RFXAP RAVER2 KRTAP1-3 AMELX GJA9 KLF3 SSTR2 KIAA0408 CYP2F1 ERV3-1-ZNF117 ATP11B IL3 KLHL11 DPYS P2RY4 ADRA1A SLC22A11 SPATA17 B3GALT2 TBX5 USP3 ABL2 CHAC1 PGM5 OR7A10
YPEL5 ZNF154 GNRH1 CFAP46 BPY2B NXPH4 MSRA CIBAR1 OR2B6 OR2W1 F9 BMP10 SPATA1 HTR1D WNT7A GCNT2 SLC2A2 MSR1 GPR162 CD86 PTPN21 PPIL6 USP12 SLC6A9 MAP3K13
ST8SIA3 ALOXE3 TMCO1 GP6 HTR2A CEP97 SCN2B DYRK1A CDH20 SNTG2 BTC P2RX6 PPIAL4H WNT6 OR10C1 ZFP69B CLDN14 PAK4 TRIM62 SNX7 TDRKH ATG5 IFNA5 ASIC3 TERF2IP
TACR1 SLC7A4 PLG NOVA2 CDX4 TLR6 RAD51B SPSB3 PLA2R1 GPR32 CAMK1D WNT7B OR2F1 ARHGAP35 G6PC1 PCDHA6 ADAMTS8 PIK3CG VHL KCNQ4 ONECUT1 MROH9 ARHGAP28 DOT1L CNOT8
CNGB1 GMPR GRID1 AFF3 ZDHHC7 KCNV2 MS4A12 KCNK1 ADAM18 MYBL1 SPOCK3 SHROOM2 PRDM16 OSER1 GRIK3 HTR5A ANKRD44 DRD1 SOX21 NDUFAF7 ZBP1 INSL5 FZD7 CDY1 EPN3
NR5A1 GLP2R NCOA3 DOC2B MMP2 GNAT2 CACNA1C P2RY1 POU3F3 HOXB1 PITX3 CHRNA4 PREX2 PPARGC1B CAPN11 ARMC9 RIMS1 H2BC17 PDE11A ST7L SYN3 ZNF234 LCE2B KIF26B MSH4
SLC9A3 PRKCE ZNF80 KRT9 KLF12 LAMB4 MBTD1 ZNF221 CCT8L2 PAPOLG GABRQ AGBL3 ZNF12 SLC28A2 KCNJ4 CARMIL1 H1-1 THAP9 H2AP PPP1R37 RAG2 ADAM20 UCP3 ADRA1D TEX13B
ASB8 CRYGA MC5R MACO1 RAX OR1E1 ASCL2 ITIH1 TAS2R9 ETV2 SCN11A BTBD7 IFNAR1 GSG1 CACNA1E CCL24 ROS1 UBE2L3 CBX2 THSD4 PLXNB2 SLC26A1 GPR63 KCNJ13 KRTAP2-3
KLHL7 MMP25 HHLA1 RCE1 TMEM209 PLA2G3 SLC35F5 GTPBP10 CCDC28A SSTR3 SCN7A MTSS2 CIRSR WIPF2 PCDHB1 KANSL1L PACS1 BBX ANKS1B LHX2 MPIG6B BMP15 ZCCHC2 SIX6 CALCOCO1
PSG5 TBX10 SYT5 MORC1 BTNL2 PRSS50 DCC TBL1Y RAB35 ONECUT2 PACC1 ZNF227 PHKG1 NPHP1 HSF1 GPR68 TRPC6 HES2 RSPH14 DOC2A BCAM CDH8 TSBP1 SPATA31A3 NTSR2
TGFBR2 PSG2 RIPK1 SCRN3 IST1 PRDM12 SEMA3F BTG4 NSUN7 IFNA6 FOXH1 PTMS AMELY USP27X CTAGE1 STXBP6 GNA13 CDH9 AVPR1A ADAMTS20 MTNR1B GADD45G H2BC6 CCDC121 SYT13
DDO PCDH7 HCRT RAB40A CABP5 GPR27 XKR8 YY1 FAM13C STIM1 SNX13 IL7R PDHX SST ASH1L WDTC1 SLC22A13 TREML2 RLBP1 TRIM46 DTX3 LATS1 NKX3-2 KLRB1 F13B
XDH CYP7A1 MCF2L2 FUT9 GRM8 GJA3 R3HCC1L NIPAL3 NDUFAF5 CNTN5 SERPINC1 HECW1 ADCY10 RBPJL SUV39H2 SSTR4 PEX5L ZNF263 IFNA2 RAMP2 RFX1 DRD5 AMBRA1 RPE65 ZNF550
GPR6 TRIB2 CYTIP CNNM4 ZNF157 KCNN3 GNGT2 PYGO1 ACE MAPK11 CAPN5 NAGPA EDEM1 RFX4 HSD17B6 PARD6B COL19A1 GP5 CCDC88C IL21R KCNJ3 EYA3 SIX2 GRIK1 MAP2K7
FRS2 TIMP2 RAB3B ZNF148 SLC30A10 PLEKHA2 RDH8 PRDM1 CCDC82 ATP2C1 SPATA31C1 TAS2R3 PDE6A GUCA2B CCDC186 QPCTL SIGLEC8 RASAL2 FFAR3 MAP3K7CL ASB4 CDK13 FAM204A ALOX15B UBE2O
GORASP2 OPRM1 BFSP2 TP53BP2 GPR135 GABPA TRPM1 ARL15 SRD5A3 CYP3A7-CYP3A51P SERINC1 CLIC2 GRIN2B CAMSAP1 VCL RNF8 DGKQ FLT4 CELF3 LRRC19 GH2 FRMPD1 GABRA4 GPLD1 FAM110D
LOC128966601 EDN3 ATP8B3 GRM5 PCDH11X HTR7 RASA2 IFNW1 TRAF6 DNMT3A TRIM49D2 S100A5 PPM1A MMP24 CFHR2 KLF7 VCPIP1 CUL3 ASCL1 NKAIN1 KCNK12 RGL4 GPR25 ZNF771 OR2B2
HRH4 MAGEB3 TTBK2 LBR VPS50 GPR161 PTPN1 CGRRF1 TMEM50A EMC3 TAS2R10 LGALS13 NDST3 EXOC6B ABHD4 ICAM5 CLEC4A PPP1R3A MYH13 CTNND1 SMPDL3B FZD8 MPZL1 SPATA6L TAAR5
ZFX KLK15 RORC SLC5A12 OXCT1 PRICKLE3 WASL CD160 NCK2 ANKH OR1A2 CMA1 TRPC7 CD59 CENPQ TEP1 ANGPTL3 RASSF8 SLC16A10 HTR2B CDK17 GNAL EPHA5 SLC9A2 SLC15A3
WNT3 PIK3CA PRDM14 FGF16 CCL16 CPLX2 ITIH3 PRAMEF13 HRK NDST1 RSPH6A LALBA ZNF141 PSORS1C1 MGAM2 TRAPPC6A IL9 RUNX1 RNASEL ADH1A CPLX3 SMR3A ACSM1 BRINP1 LORICRIN
EFCAB14 PSG11 F2RL2 ADCY2 NXPE4 BRF2 KRT36 ERC2 WT1 AHDC1 IFT54 GPATCH2L ZFP2 NEU3 MAPRE2 OSBP2 SMNDC1 ZSCAN2 TRMT9B DAND5 HSF4 SLITRK2 ADGRD2 GUCA1ANB-GUCA1A GNAT3
PCDHGA10 BARX1 LOC124906280 PLSCR2 TSSK2 ATF7 FAM246A QSER1 INHA ANGPT4 ZSCAN12 GRIN2A KRT35 GDPD5 BCL7B WASF3 CCL15 UNC93A PPP1R14D HID1 PRR15L IQSEC2 SLC30A4 PCDHGC3 TSPO2
EPAS1 DIAPH3 GPR18 PHF24 PAX3 ACVRL1 EYA1 SLC35A3 MGAT4C NACA2 CYSLTR2 DGCR2 SLC8A1 TLX2 PTPN4 MYLIP USP9X GAN KPNA5 OR2H2 CYP21A2 PF4V1 SPAG7 KALRN ARHGAP6

Decreased expression (504):
LDHD GDF15 MRPS16 GALE ST6GALNAC2 STUB1 CNDP2 TIMM9 CDK4 TUBB6 CDC20 TCTN1 PCNA MRPL12 ETFB PYCR1 C2CD5 TCFL5 ABCB6 PPP2R3C UBE3C IER3 DUSP6 SLC2A6 MYC
ASCC3 CETN3 ZDHHC6 PCK2 DDB2 TLCD3A CCNA2 ANKRD10 RUVBL1 KIF14 SLC5A6 PAFAH1B3 POLR2I FABP5 CHMP6 RXYLT1 TSPAN4 SCAND1 SKIC2 STAMBP AURKB PKIG GNPDA1 PSRC1 CHMP4B
ITGAE NFKBIA ADO ARFIP2 CHEK1 FAM216A NENF SUV39H1 IFRD2 TRIB1 TRIB3 CCDC86 POLE2 PLEKHJ1 MYBL2 MAPK13 NLRP2B PSMG1 MCM10 OXLD1 CD320 ZW10 KEAP1 TXLNA RWDD2B
MELK HMGA2 ACOD1 ASF1B CASP7 ICAM1 POLD4 NIPSNAP1 FOSL1 NFIL3 AGL PREB HADH RSU1 ELAC2 TCERG1 NDUFAF3 RPIA SLC25A13 CUEDC2 TIPIN CBR1 RPS4Y1 DSG2 CENPE
NOC3L AKR7A2 NUP85 AARS1 SLC50A1 COL9A3 AKAP8 RPP38 UBE2A SLC35B1 ARMCX6 PMS1 GPN3 RAP1GAP GNAS TRIP13 PPARG MTERF3 CEBPA CDK1 BLM SEH1L TIMM10 STK25 CCDC92
ENOSF1 SPDL1 POP5 PIH1D1 BCCIP NCAPG2 PPP1R14B MSH5 UROS FKBP3 SNF8 SQSTM1 KHDC4 YME1L1 UGDH BIRC5 TDP1 FIBP TRAPPC12 CENPX PGAM4 ITGB1BP1 SLIRP DECR1 C1S
DUS1L SLC25A11 TRAPPC4 GRWD1 EXOSC8 LONP2 IBTK WDR43 GINS1 CARD8 POLG2 CEP55 ZMYND11 ACY1 RGS2 PLGRKT CCDC90B CSTF3 ZNF593 DHFR LSM5 S100P RBBP8 LSM6 ENDOG
EBNA1BP2 COMMD3 ATIC RFC4 DHX29 IPO4 NUTF2 HACD1 RRP12 PDCD11 SEPHS1 ATAD2 IFT88 RAP1GDS1 POLR3K INTS13 DCLRE1A SIGMAR1 ALG6 TUBG1 DAZAP1 GLRX RFXANK SUCLA2 SHMT1
GSTZ1 NDUFC1 CCP110 GLOD4 EMC9 IGFLR1 RFC5 MYL6B ZBTB35 PIGP COA4 CERS1 FANCI LCMT2 DAPL1 AGAP4 WSB2 CDC25B BAG1 WASHC3 MRPL23 CCND1 PHYH HEATR1 ACO1
SLC39A4 SLC16A6 GYS1 MRPS7 SRRD GCDH GSTM3 NPM3 MGP LBHD1 SLC30A9 MYLK DHRS4 CDC123 PPY NT5C DYRK4 POLR2L UPF2 PEX10 MTO1 MTG1 RMI1 SRSF2 MRPS33
DNA2 RPL36 AGR2 RAD51C S100PBP GMPPA FBXL12 TMEM208 ACADM TIMM8B RBCK1 FOS CFAP20 NELFE KRCC1 ENOPH1 UQCRQ CDK2 PRKDC TOP2A ZNF83 CENPU DDX39A SNX17 HSPA14
PAXIP1 EXOSC4 MSRB1 TTC28 NRIP1 PITPNM1 CASP8AP2 COA3 STX4 SLC25A10 RRP9 LUM TRIM16 PUS7 RBBP4 RPS27L ORMDL2 FARSA CDKN3 CUTC INPP1 CCNE1 GATD3 DCK EIF5
AKAP11 TSNAX ZPR1 MSRB2 NDUFA3 ASPSCR1 SCCPDH FIS1 RPL26L1 DSN1 HOOK2 MCTS1 NUP88 ENTR1 TCTN3 MPV17 MSANTD2 LSM2 CNOT9 GPS1 RIOX2 MRPL30 LAGE3 MTCH2 ARHGAP1
TALDO1 POLR1G NUP54 S100B ITM2A IMPDH2 MSTO1 ICAM3 PPP3CB CSE1L ARL2 DUSP5 ADISSP GFUS ABCE1 ASPM SLF2 PGLS HJURP CRLF3 LSM4 SMC6 SNX5 SLC9A8 WDR12
KIF15 CEP192 FN3KRP HYI SERPINE1 PDSS1 FASTKD3 CAPN3 CDK2AP2 TCEAL4 S100A11 KIF11 CYBA C1R CDC6 SPG11 CENPS-CORT OIP5 CEMIP2 ZWINT COQ4 HNRNPAB ANXA5 ITPA SERPINE2
DTL LGALS1 NSMCE4A STT3A BOLA2B DCLRE1C KRT19 TASOR2 CCNB2 TFDP1 ARMCX5 APTX NDUFB1 ACOX1 DENND5A CRISPLD2 ZWILCH MCM7 NDN AK6 NDUFB3 UBA3 HTRA2 ARMCX3 THTPA
MAD2L1 CDC7 SNRPD2 THYN1 LRBA COG4 ANKRD17 DDX46 EEF1E1 ITPRID2 MKI67 SLC37A4 NPLOC4 PPCS S100A6 NAGK STOML2 MRPL57 LAMTOR2 TRIOBP ARPC5L MYCBP ZNF32 TP53I3 LACTB2
RBKS CYFIP2 TRIP6 IFI35 RAB20 TEX30 CDKN1B GAA PRNP LOC112694756 SNRNP25 TARBP1 PYROXD1 ATRAID JPT1 SRSF6 GSTA4 DNPH1 EXO1 GMPPB POLE PYGL TESC EXOC3 ATP5MC1
DIXDC1 UBE2S ATF6 DENR LMCD1 ERCC1 SACS MYG1 F3 AKTIP FEN1 PUM3 RPRD1A HMGB2 CLEC11A TSEN34 CENPM SRPX NT5DC2 SURF2 PPA2 DPH2 MLST8 CAPRIN2 SPINK2
CHST2 WASHC4 LOC128031832 BTAF1 NAE1 TSKU CDCA8 BABAM2 CENPA DTYMK SEC22B TMEM168 USP6 MYL5 GEMIN6 UCHL3 SNRPG NDUFS8 SLC35H1 NDUFAF1 SPRY4 NIT1 LAD1 RPA3 SNRNP40
AKAP12 RBFA UAP1L1 DND1
